Gene list: Ritonavir_SNU-1
Species: Homo sapiens
Database: Harmonizome dataset Tahoe Therapeutics Tahoe 100M Perturbation Atlas
Description: Ritonavir perturbation in SNU-1 cell line (Tahoe Therapeutics)
Set type: drug perturbation
Association: gene-drug perturbation associations by differential expression of gene following drug perturbation
Measurement: gene expression by RNA-seq

Increased expression (100):
- PDE4B (phosphodiesterase 4B)
- B3GALT1 (beta-1,3-galactosyltransferase 1)
- CPED1 (cadherin like and PC-esterase domain containing 1)
- RBMS3 (RNA binding motif single stranded interacting protein 3)
- FOXP1 (forkhead box P1)
- GLI3 (GLI family zinc finger 3)
- PDE7B (phosphodiesterase 7B)
- NAV2 (neuron navigator 2)
- BMP10 (bone morphogenetic protein 10)
- SEMA3A (semaphorin 3A)
- INTS6 (integrator complex subunit 6)
- CAMKMT (calmodulin-lysine N-methyltransferase)
- TSC22D1 (TSC22 domain family member 1)
- SYNE2 (spectrin repeat containing nuclear envelope protein 2)
- SLC1A3 (solute carrier family 1 member 3)
- SOX6 (SRY-box transcription factor 6)
- PRUNE2 (prune homolog 2 with BCH domain)
- RFC3 (replication factor C subunit 3)
- MKI67 (marker of proliferation Ki-67)
- ZEB1 (zinc finger E-box binding homeobox 1)
- TCF7L2 (transcription factor 7 like 2)
- CRPPA (CDP-L-ribitol pyrophosphorylase A)
- CRIM1 (cysteine rich transmembrane BMP regulator 1)
- EPS8 (EGFR pathway substrate 8, signaling adaptor)
- GALNT5 (polypeptide N-acetylgalactosaminyltransferase 5)
- NPAS2 (neuronal PAS domain protein 2)
- DIAPH3 (diaphanous related formin 3)
- ZSWIM6 (zinc finger SWIM-type containing 6)
- UNC13A (unc-13 homolog A)
- GALNT10 (polypeptide N-acetylgalactosaminyltransferase 10)
- TEAD1 (TEA domain transcription factor 1)
- PPM1L (protein phosphatase, Mg2+/Mn2+ dependent 1L)
- SMC4 (structural maintenance of chromosomes 4)
- UBR3 (ubiquitin protein ligase E3 component n-recognin 3)
- MACROD2 (mono-ADP ribosylhydrolase 2)
- CUX1 (cut like homeobox 1)
- MSRB3 (methionine sulfoxide reductase B3)
- AHCYL2 (adenosylhomocysteinase like 2)
- HEG1 (heart development protein with EGF like domains 1)
- EXOC4 (exocyst complex component 4)
- BICD1 (BICD cargo adaptor 1)
- AEBP2 (AE binding protein 2)
- PDGFC (platelet derived growth factor C)
- ANKS1B (ankyrin repeat and sterile alpha motif domain containing 1B)
- PRG2 (proteoglycan 2, pro eosinophil major basic protein)
- PSPC1 (paraspeckle component 1)
- NABP1 (nucleic acid binding protein 1)
- CFAP44 (cilia and flagella associated protein 44)
- SH3TC2 (SH3 domain and tetratricopeptide repeats 2)
- MLIP (muscular LMNA interacting protein)
- TANC2 (tetratricopeptide repeat, ankyrin repeat and coiled-coil containing 2)
- APLF (aprataxin and PNKP like factor)
- SLC7A1 (solute carrier family 7 member 1)
- HDAC9 (histone deacetylase 9)
- FER1L6 (fer-1 like family member 6)
- LGALS12 (galectin 12)
- TNRC6C (trinucleotide repeat containing adaptor 6C)
- FAT1 (FAT atypical cadherin 1)
- KIF11 (kinesin family member 11)
- LRPPRC (leucine rich pentatricopeptide repeat containing)
- CAB39 (calcium binding protein 39)
- PRKDC (protein kinase, DNA-activated, catalytic subunit)
- FNIP1 (folliculin interacting protein 1)
- SORBS2 (sorbin and SH3 domain containing 2)
- HELLS (helicase, lymphoid specific)
- NCOA2 (nuclear receptor coactivator 2)
- SPC25 (SPC25 component of NDC80 kinetochore complex)
- TOP2A (DNA topoisomerase II alpha)
- TXK (TXK tyrosine kinase)
- ATAD2 (ATPase family AAA domain containing 2)
- MEIS2 (Meis homeobox 2)
- ELMO1 (engulfment and cell motility 1)
- LATS2 (large tumor suppressor kinase 2)
- ATF7IP (activating transcription factor 7 interacting protein)
- ZNF438 (zinc finger protein 438)
- ARID5B (AT-rich interaction domain 5B)
- PCNX4 (pecanex 4)
- ARID1A (AT-rich interaction domain 1A)
- MRPS6 (mitochondrial ribosomal protein S6)
- VRK1 (VRK serine/threonine kinase 1)
- ZNF407 (zinc finger protein 407)
- WWOX (WW domain containing oxidoreductase)
- N4BP2L2 (NEDD4 binding protein 2 like 2)
- NCAPG2 (non-SMC condensin II complex subunit G2)
- CREB5 (cAMP responsive element binding protein 5)
- TMEM260 (transmembrane protein 260)
- PTPRN2 (protein tyrosine phosphatase receptor type N2)
- LARP4B (La ribonucleoprotein 4B)
- FASN (fatty acid synthase)
- PMEPA1 (prostate transmembrane protein, androgen induced 1)
- DST (dystonin)
- NFE2L2 (NFE2 like bZIP transcription factor 2)
- PDE10A (phosphodiesterase 10A)
- FARS2 (phenylalanyl-tRNA synthetase 2, mitochondrial)
- AFG2A (AAA ATPase AFG2A)
- ATAD5 (ATPase family AAA domain containing 5)
- NEBL (nebulette)
- CENPE (centromere protein E)
- PBX3 (PBX homeobox 3)
- DPH6 (diphthamine biosynthesis 6)

Decreased expression (100):
PTMA GAPDH PKM ERO1A MINDY2 ADAM10 TPT1 TMSB4X GOLGA4 ITGB1 RPS6 FLNB TXNRD1 S100A6 HSP90B1 RPS8 RTN4 LDHA PGK1 B2M HSPA5 ZNF292 RBM39 EIF1 RPL11
RPL26 SERPINB1 NAMPT RPS2 CAMTA1 AHNAK EEF2 RPS3 SQSTM1 RPS12 GARS1 RPL35A LOC112694756 RPL19 RPL12 ACTG1 EZR PABPC1 EIF4A2 HSPA9 ENO1 DSCAM RPL37A KDM3A RPS19
TBL1XR1 NPM1 ZFAND3 PPP2R2A NBAS PYGB RPS13 RPL36 SMNDC1 CD55 PNISR RNF145 RPLP0 RPLP1 PRRC2C NF1 PFN1 RPL9 EML4 EEF1A1 ANK2 RBPJ RPL31 TPD52 UBC
TMEM41B NUP58 TAF1D VPS13A RPL5 RLF RPS23 UBA6 RPL32 RPL34 NCKAP1 COG5 CCND1 HSP90AB1 UBE2D3 GBE1 CCNL1 ANKRD12 BNIP3L MAP3K2 ADAM9 RPL17-C18orf32 P4HA1 RHOA PRPF38B
